NSC43673
Homo sapiens, Harmonizome dataset DeepCoverMOA Drug Mechanisms of Action

Link: https://pubchem.ncbi.nlm.nih.gov/compound/5338538
Set type: drug perturbation
Association: gene-small molecule associations by differential expression of gene following small molecule perturbation
Measurement: protein expression by mass spectrometry

High expression (98):
- SPRTN (SprT-like N-terminal domain)
- TPM4 (tropomyosin 4)
- MARCKS (myristoylated alanine rich protein kinase C substrate)
- GALNT10 (polypeptide N-acetylgalactosaminyltransferase 10)
- RNF138 (ring finger protein 138)
- TPM3 (tropomyosin 3)
- MARCKSL1 (MARCKS like 1)
- MAPKBP1 (mitogen-activated protein kinase binding protein 1)
- ZBED2 (zinc finger BED-type containing 2)
- CERS4 (ceramide synthase 4)
- TTYH2 (tweety family member 2)
- EIF6 (eukaryotic translation initiation factor 6)
- YBX3 (Y-box binding protein 3)
- RHOBTB3 (Rho related BTB domain containing 3)
- F2RL1 (F2R like trypsin receptor 1)
- CEP250 (centrosomal protein 250)
- RPP25 (ribonuclease P/MRP subunit p25)
- FOSL2 (FOS like 2, AP-1 transcription factor subunit)
- TDG (thymine DNA glycosylase)
- TOMM20 (translocase of outer mitochondrial membrane 20)
- LEPROTL1 (leptin receptor overlapping transcript like 1)
- SLC1A3 (solute carrier family 1 member 3)
- CDC25B (cell division cycle 25B)
- PPFIA3 (PPFI scaffold protein A3)
- QKI (QKI, KH domain containing RNA binding)
- MAP3K5 (mitogen-activated protein kinase kinase kinase 5)
- C18orf32 (chromosome 18 open reading frame 32)
- HYLS1 (HYLS1 centriolar and ciliogenesis associated)
- UPF3A (UPF3A regulator of nonsense mediated mRNA decay)
- ZNF597 (zinc finger protein 597)
- ZNF324 (zinc finger protein 324)
- ZNF496 (zinc finger protein 496)
- PBX3 (PBX homeobox 3)
- TPM1 (tropomyosin 1)
- SMPD1 (sphingomyelin phosphodiesterase 1)
- BANF1 (barrier to autointegration nuclear assembly factor 1)
- CDC34 (cell division cycle 34, ubiquitin conjugating enzyme)
- COMMD3 (COMM domain containing 3)
- MMP14 (matrix metallopeptidase 14)
- AP1S2 (adaptor related protein complex 1 subunit sigma 2)
- ADAT2 (adenosine deaminase tRNA specific 2)
- PHAF1 (phagophore assembly factor 1)
- KDM6A (lysine demethylase 6A)
- ADARB1 (adenosine deaminase RNA specific B1)
- TXNDC11 (thioredoxin domain containing 11)
- ABHD15 (abhydrolase domain containing 15)
- CALU (calumenin)
- ZNF428 (zinc finger protein 428)
- PAFAH2 (platelet activating factor acetylhydrolase 2)
- RPS12 (ribosomal protein S12)
- CHCHD4 (coiled-coil-helix-coiled-coil-helix domain containing 4)
- EWSR1 (EWS RNA binding protein 1)
- SERINC1 (serine incorporator 1)
- CSNK1A1L (casein kinase 1 alpha 1 like)
- LMTK2 (lemur tail kinase 2)
- ZBTB7A (zinc finger and BTB domain containing 7A)
- ENOX1 (ecto-NOX disulfide-thiol exchanger 1)
- IKBKG (inhibitor of nuclear factor kappa B kinase regulatory subunit gamma)
- RASSF7 (Ras association domain family member 7)
- TPM2 (tropomyosin 2)
- SYT7 (synaptotagmin 7)
- ABCD4 (ATP binding cassette subfamily D member 4)
- PABIR2 (PABIR family member 2)
- GTSF1 (gametocyte specific factor 1)
- R3HDM2 (R3H domain containing 2)
- MYORG (myogenesis regulating glycosidase)
- DGCR2 (DiGeorge syndrome critical region gene 2)
- TRIM36 (tripartite motif containing 36)
- CSNK1G1 (casein kinase 1 gamma 1)
- RNF168 (ring finger protein 168)
- TNFRSF12A (TNF receptor superfamily member 12A)
- TLE4 (TLE family member 4, transcriptional corepressor)
- AHR (aryl hydrocarbon receptor)
- SNX19 (sorting nexin 19)
- GDE1 (glycerophosphodiester phosphodiesterase 1)
- COQ2 (coenzyme Q2, polyprenyltransferase)
- SLC35F2 (solute carrier family 35 member F2)
- CRELD2 (CRELD disulfide isomerase 2)
- FEM1A (fem-1 homolog A)
- SPATA33 (spermatogenesis associated 33)
- DBI (diazepam binding inhibitor, acyl-CoA binding protein)
- PIGA (phosphatidylinositol glycan anchor biosynthesis class A)
- ZHX2 (zinc fingers and homeoboxes 2)
- JPT1 (Jupiter microtubule associated homolog 1)
- ZWINT (ZW10 interacting kinetochore protein)
- SPICE1 (spindle and centriole associated protein 1)
- PCGF5 (polycomb group ring finger 5)
- ORMDL1 (ORMDL sphingolipid biosynthesis regulator 1)
- RHOC (ras homolog family member C)
- FBXO31 (F-box protein 31)
- ALKBH5 (alkB homolog 5, RNA demethylase)
- RBM41 (RNA binding motif protein 41)
- MAPK9 (mitogen-activated protein kinase 9)
- GTF2A1 (general transcription factor IIA subunit 1)
- ADIRF (adipogenesis regulatory factor)
- ALS2CL (ALS2 C-terminal like)
- HM13 (histocompatibility minor 13)
- EZH1 (enhancer of zeste 1 polycomb repressive complex 2 subunit)

Low expression (100):
DCDC1 ALK MYT1 STARD3 COX16 DKK1 MINDY4 CA8 KIF18B FADS1 MEAK7 EPHB3 ETFDH SYCP1 CNKSR1 OTULINL CD58 DCP2 CRYM PDK1 SLC27A3 AGAP2 N4BP2 CABLES1 MLXIPL
NR1D2 TMEM40 BSPRY TRIM62 KMT2B ISG20 ERICH5 KLHL23 SRRD RGS19 ADCY10 PIP4P2 SINHCAF MICAL2 NDST1 NCOA7 BRMS1L SERINC5 WDR25 PTBP1 NEK3 TATDN2 ZNF800 PRR14 DCBLD1
MBOAT2 ADGRF1 KDM5B PIEZO1 ZNF268 SH3PXD2A PTPRU FN1 TFDP2 ARL8A PNKD HECA UHMK1 ISOC2 MAST2 PARP9 B4GALNT1 ZNF776 FIG4 MINDY3 PIP CHKB MAP3K21 DRC4 TBC1D1
SIAH2 KCMF1 NEB CCPG1 NAB1 TMEM183BP IFT80 CCDC110 OPHN1 GTPBP2 B9D1 PWWP2B N4BP2L2 MYO15B CHMP4C DENND6A CBFA2T2 IQGAP2 TNFSF9 MATR3 POLR2K ADAT3 DNAH5 FURIN FAM133B
